Gene list: LJP005 A549 24H-vemurafenib-10
Species: Homo sapiens
Database: Enrichr library LINCS L1000 Chem Pert
Set type: genes differentially expressed after treatment with a drug or compound
Resource: https://clue.io/

Up-regulated or higher (46):
- ABAT (4-aminobutyrate aminotransferase)
- ACKR3 (atypical chemokine receptor 3)
- ACSL5 (acyl-CoA synthetase long chain family member 5)
- ALDH1A3 (aldehyde dehydrogenase 1 family member A3)
- ASNS (asparagine synthetase (glutamine-hydrolyzing))
- CBS (cystathionine beta-synthase)
- CCL5 (C-C motif chemokine ligand 5)
- CHAC1 (ChaC glutathione specific gamma-glutamylcyclotransferase 1)
- CLGN (calmegin)
- CXCL3 (C-X-C motif chemokine ligand 3)
- ELMO1 (engulfment and cell motility 1)
- ESR1 (estrogen receptor 1)
- FABP4 (fatty acid binding protein 4)
- FHL1 (four and a half LIM domains 1)
- FZD6 (frizzled class receptor 6)
- FZD7 (frizzled class receptor 7)
- GCLC (glutamate-cysteine ligase catalytic subunit)
- GRIA2 (glutamate ionotropic receptor AMPA type subunit 2)
- GSE1 (Gse1 coiled-coil protein)
- HBB (hemoglobin subunit beta)
- IFITM1 (interferon induced transmembrane protein 1)
- IRS2 (insulin receptor substrate 2)
- KCNMA1 (potassium calcium-activated channel subfamily M alpha 1)
- KDM5D (lysine demethylase 5D)
- MECOM (MDS1 and EVI1 complex locus)
- MLPH (melanophilin)
- NEBL (nebulette)
- NPEPL1 (aminopeptidase like 1)
- NUPR1 (nuclear protein 1, transcriptional regulator)
- PCK2 (phosphoenolpyruvate carboxykinase 2, mitochondrial)
- PHGDH (phosphoglycerate dehydrogenase)
- PIP (prolactin induced protein)
- PMAIP1 (phorbol-12-myristate-13-acetate-induced protein 1)
- PSAT1 (phosphoserine aminotransferase 1)
- PYCR1 (pyrroline-5-carboxylate reductase 1)
- RAP1GAP (RAP1 GTPase activating protein)
- RCBTB2 (RCC1 and BTB domain containing protein 2)
- RPS6KA5 (ribosomal protein S6 kinase A5)
- SFRP1 (secreted frizzled related protein 1)
- SLC1A4 (solute carrier family 1 member 4)
- SORD (sorbitol dehydrogenase)
- TFF3 (trefoil factor 3)
- TNFRSF21 (TNF receptor superfamily member 21)
- TRD (T cell receptor delta locus)
- UGT2B28 (UDP glucuronosyltransferase family 2 member B28)
- WIF1 (Wnt inhibitory factor 1)

Down-regulated or lower (35):
- YWHAE (tyrosine 3-monooxygenase/tryptophan 5-monooxygenase activation protein epsilon)
- TFRC (transferrin receptor)
- TUBB2A (tubulin beta 2A class IIa)
- CAST (calpastatin)
- TACSTD2 (tumor associated calcium signal transducer 2)
- SERPINE1 (serpin family E member 1)
- NEFH (neurofilament heavy chain)
- GRB14 (growth factor receptor bound protein 14)
- CD59 (CD59 molecule (CD59 blood group))
- DEFA4 (defensin alpha 4)
- CCK (cholecystokinin)
- COL1A1 (collagen type I alpha 1 chain)
- ARL4C (ARF like GTPase 4C)
- PHLDA2 (pleckstrin homology like domain family A member 2)
- WASHC4 (WASH complex subunit 4)
- LTF (lactotransferrin)
- GLIPR1 (GLI pathogenesis related 1)
- CDC42 (cell division cycle 42)
- CDH3 (cadherin 3)
- GAL (galanin and GMAP prepropeptide)
- IDI1 (isopentenyl-diphosphate delta isomerase 1)
- CD52 (CD52 molecule)
- S100A9 (S100 calcium binding protein A9)
- TUBA4A (tubulin alpha 4a)
- SATB1 (SATB homeobox 1)
- MALL (mal, T cell differentiation protein like)
- RGS2 (regulator of G protein signaling 2)
- ANXA2 (annexin A2)
- HSPB8 (heat shock protein family B (small) member 8)
- UGCG (UDP-glucose ceramide glucosyltransferase)
- FIS1 (fission, mitochondrial 1)
- AHNAK2 (AHNAK nucleoprotein 2)
- HMGCS1 (3-hydroxy-3-methylglutaryl-CoA synthase 1)
- CD24 (CD24 molecule)
- ADM (adrenomedullin)
